Organism: Homo sapiens
Source: Enrichr library L1000 Kinase and GPCR Perturbations
Set type: genes differentially expressed after knockdown, knockout, mutation or overexpression of the named gene
Resource: https://clue.io/

Up-regulated or higher (300):
ACACB, ACAN, ACTL7A, ACVR1B, ADO, AFF2, AFF4, AGAP2, AGRP, ALDH1L1, ANGPT4, AP4E1, APC2, APOBR, ARFGEF2, ARHGAP12, ARSB, ARSL, ATP2B3, ATXN3, BCAP29, BIN3-IT1, C22orf31, C2orf42, CA5BP1,
CACNA1B, CARD9, CASP10, CBL, CBX7, CCDC40, CCDC87, CCDC92, CCNO, CCT8L2, CEBPZ, CEP131, CES1, CFAP46, CHAT, CHRNB4, CIB2, CLCN5, CLDN11, CLIC2, CLPS, CNOT8, CNTN2, COQ8A, COX4I1,
CREBZF, CRIP1, CT55, CUL7, CUL9, CYTIP, DCAF17, DEFA6, DEFB126, DGKQ, DIRAS3, DLGAP1, DLGAP4, DNAAF1, DNAJC3, DNAJC6, DOK1, DPH5, DUX4L8, EDDM3A, EEA1, EEF1A1, ENG, ERC1, ERP44,
FAM76A, FAM90A1, FBXL8, FCAR, FOCAD, FPGT, FSCN2, GAPDH, GIPR, GNB1L, GOLGB1, GPR135, GPR50, GSPT1, GSTM2, H1-5, H6PD, HACL2, HECA, HLA-DRB4, HMG20A, HNF4A, HNRNPUL1, HOXD3, HOXD9,
HTT, IFNA2, IL18BP, INE1, INSL6, INVS, IRAK4, IREB2, IRGC, IRS4, KIF25, KIF5C, KIFC3, KLK15, KMT2D, KRT84, LAMA3, LHX5, LMTK2, LNPEP, LOC100131510, LOC257152, LOC646934, LPAR3, LRPPRC,
LRRC19, LRRC32, LSAMP, LTB4R2, LY6G6E, MAFB, MAMLD1, MAP2K7, MAU2, MED9, MFF, MGAT5, MIA2, MIPEP, MRPL22, MRPL57, MSR1, MTCH1, MTNR1B, MVB12B, MYB, MYO15A, NACA, NCAPH2, NCOA3,
NDUFB7, NEURL1, NEUROD6, NINJ1, NKX2-5, NLRP3, NPFFR1, NR1I3, NR2C2, NR5A1, NRDE2, NRG2, NUDT13, NUMA1, OR3A2, OSBPL2, OXT, P2RX2, PADI4, PART1, PCCA, PDCL, PDE4DIP, PDGFA, PDPR,
PDX1, PFN1, PGAP1, PHEX, PHF2, PHKG1, PMPCB, PNLIP, PNLIPRP1, POLRMT, POM121, POU3F4, PPARA, PPP1R2C, PPP2R5D, PRDM2, PRDM8, PRKACA, PRKACB, PRKCQ, PSEN2, PSME4, PTPN12, PWP2, RAB27A,
RAB3GAP1, RAB40A, RALGAPB, RALGPS1, RAPSN, RAX, RBBP9, RBMXL2, RDH5, RFX1, RHBG, RIF1, RIN3, RLBP1, RNASEL, RNF121, ROBO4, ROS1, RPL18, RPL23A, RPL27, RPL30, RPL7A, RPL9, RPS10,
RPS15, RPS18, RPS24, RPS27, RRN3P1, SACK1E, SAMD14, SART1, SCRN3, SDK2, SEC24D, SENP5, SEPTIN11, SGCD, SHH, SIX5, SLC16A8, SLC24A1, SLC26A1, SLC34A1, SLC39A9, SLC49A3, SLC4A5, SLC7A6, SLCO1A2,
SLCO5A1, SRC, STAM2, STAT5A, STX4, SUPT7L, SYNJ1, TAOK2, TBCD, TBX1, TCP11L1, TERT, TEX28, TEX41, TFEB, TFF1, TJAP1, TLE6, TLX2, TMPRSS6, TNFSF18, TNS2, TPSG1, TPT1, TREH,
TSSK2, TTLL1, TTLL5, TYW1, UBAP2L, UBE2O, UFL1, UNC45A, USP49, VCPKMT, VPS53, WIPI1, WIZ, XYLB, ZBTB17, ZC3H11A, ZKSCAN5, ZNF16, ZNF205, ZNF205-AS1, ZNF227, ZNF460, ZNF518A, ZNF768, ZXDC

Down-regulated or lower (300):
GRM1, GTF2F2, KHDC1L, BORCS8, PHLPP2, PMS2P4, TPM2, OR12D2, ARHGEF5, TBK1, MRPS18C, DRG2, MPZ, AMIGO2, NUP153, WDR55, PCBP3, WNT2B, XRCC3, CAPNS1, MYCBP, SPTBN5, CFAP74, ENO1, IFNA7,
SLC19A4P, VPREB1, PELO, OR7E24, TMEM121, TEDAR, FAM182B, SLC35C1, SH3TC2, FOXN1, TTC12, POLR3F, NRG1, VPS33A, ZYX, TRGV5, BHLHE41, CDCA8, INSRR, PYGO1, NXN, ADCY10, SMYD5, SCGB1D2, ACADVL,
EXOG, NABP1, TOR1A, MAPKAPK5-AS1, RFPL3, IFNA16, PRORP, CA5A, PRSS53, SCN7A, ZNF426, ASIC3, TAGLN, TUB, HES2, EDN2, CMKLR1, PRAF2, RUNX2, SHB, SPACA1, GVINP1, CUTC, ANXA2P3, PSORS1C1,
PCNA, KLK14, FAM66D, PNPLA3, SKA1, OR7A17, NUDT7, HOXC13, PAX9, CACNG4, GNAT1, KLRA1P, EYA3, TUBA1A, CARD10, MUC3A, ZKSCAN7, OR1F2P, TLCD3A, DDX43, SPP2, FCN2, HR, HIVEP3, QPCTL,
PA2G4, ABCB9, GTF2A2, EFNB1, ATAD5, EZR, EXOSC2, PSMB8, NCLN, PVT1, NCAPH, GRIA1, VDAC1, HTR1D, EFCC1, MKRN3, IFNA10, KIAA0040, IL21, NMT1, PSMD1, RHO, WRNIP1, NDUFAF5, FASLG,
GLE1, CENPB, CHAC1, GRM6, JAG2, P2RX3, MRTO4, C14ORF56, LINC00474, RAN, ANXA2, RFTN1, LPL, TRAFD1, TPI1, SCCPDH, PRDM5, RGS6, TMPRSS5, GABRG3, TNK1, ZNF613, CCN2, FBXO22, NOVA2,
TRMT61A, GAGE1, ATG10, LARGE1, C1orf159, ABCC8, RHOF, ZNF287, RABGGTA, CDKN2A-AS1, HTR7P1, CCN1, MED31, MARCHF5, SLC5A4, HOXC11, SH2D3A, ZNF639, RRP8, MRTFA, ARRB1, LIMD2, NPTX1, OR2F1, ADAM20,
SH2D3C, RPS6KA1, URGCP, SH3BP2, SLC28A1, RAD51AP1, RASSF7, SCAND2P, AUNIP, PAWR, CEP72, BMPR1B, TRAV8-3, ZWINT, KIAA0485, IL21R, RRH, GPATCH4, RANBP10, NUSAP1, OCM2, LINC01565, ACTG2, ONECUT2, MTNR1A,
GJA1, AGR2, DDX23, CDC25C, ELAC1, INTS6, JADE2, KCNJ14, NEK1, TRAF2, RHEB, MED27, POLR2L, CCT5, KIF24, NAA80, SLC6A20, KDM8, POLE, HECW1, SFRP5, GARNL3, CD3G, WIF1, CD40LG,
TMEM70, TMEM238L, FUT9, NOP14-AS1, SETBP1, NEUROD4, KDM1A, STIM1, TIMM8A, FCN3, PLEKHM1, DDX47, RNPEPL1, TEX13A, POU6F1, JAK3, IFNA4, HTR6, TIMP1, GNAT2, DNASE2B, TRBV10-2, TSPAN4, LRAT, FGF18,
HYAL4, FMO6P, OR1F1, NUP188, PAX3, ZNF35, RABL3, TAB1, NIN, CCDC33, MNX1, NRF1, TBKBP1, ZNF208, MTMR8, CNGB3, PTCD1, KCNA4, ZSCAN32, SLC25A21, NHEJ1, NCR2, NRL, PRY, TAPBP,
KRTAP5-9, FAABTP, C13ORF41, VPS41, RAMP2, EPHA2, ABCG4, DVL1, KLHL29, AMELY, TRIM62, CENPO, GRWD1, WDR4, ZBP1, LOC100131532, TMEM50B, TRIM10, FLJ11710, IFNAR2, PRPH, MANBA, COA1, SIRT6, PPARD

Gene set: RPS6KA1 knockdown 96h HA1E
